# Harringtonine_NCI-H661

Organism: Homo sapiens
Source: Harmonizome dataset Tahoe Therapeutics Tahoe 100M Perturbation Atlas
Set type: drug perturbation
Association: gene-drug perturbation associations by differential expression of gene following drug perturbation
Measurement: gene expression by RNA-seq

Harringtonine perturbation in NCI-H661 cell line (Tahoe Therapeutics)

Increased expression (100):
- VIM (vimentin)
- NFKBIA (NFKB inhibitor alpha)
- ANKRD33B (ankyrin repeat domain 33B)
- CENPF (centromere protein F)
- KLF10 (KLF transcription factor 10)
- ZNF217 (zinc finger protein 217)
- PCLO (piccolo presynaptic cytomatrix protein)
- SETD5 (SET domain containing 5)
- ANKRD12 (ankyrin repeat domain 12)
- BIRC3 (baculoviral IAP repeat containing 3)
- IMMP2L (inner mitochondrial membrane peptidase subunit 2)
- SEMA3A (semaphorin 3A)
- H1-0 (H1.0 linker histone)
- KMT2E (lysine methyltransferase 2E (inactive))
- PRRC2C (proline rich coiled-coil 2C)
- PLK2 (polo like kinase 2)
- MKI67 (marker of proliferation Ki-67)
- OGA (O-GlcNAcase)
- BRD2 (bromodomain containing 2)
- SFPQ (splicing factor proline and glutamine rich)
- MED13L (mediator complex subunit 13L)
- TMSB10 (thymosin beta 10)
- TOP2A (DNA topoisomerase II alpha)
- COL3A1 (collagen type III alpha 1 chain)
- FNDC3B (fibronectin type III domain containing 3B)
- UACA (uveal autoantigen with coiled-coil domains and ankyrin repeats)
- CCDC88A (coiled-coil and HOOK domain protein 88A)
- COL5A2 (collagen type V alpha 2 chain)
- PPP1R12A (protein phosphatase 1 regulatory subunit 12A)
- SQSTM1 (sequestosome 1)
- EPB41L2 (erythrocyte membrane protein band 4.1 like 2)
- ECT2 (epithelial cell transforming 2)
- ARID4B (AT-rich interaction domain 4B)
- RAPH1 (Ras association (RalGDS/AF-6) and pleckstrin homology domains 1)
- ARL13B (ARF like GTPase 13B)
- EGR1 (early growth response 1)
- PDS5B (PDS5 cohesin associated factor B)
- NUCKS1 (nuclear casein kinase and cyclin dependent kinase substrate 1)
- TPR (translocated promoter region, nuclear basket protein)
- PRPF40A (pre-mRNA processing factor 40A)
- HYCC1 (hyccin PI4KA lipid kinase complex subunit 1)
- DST (dystonin)
- B2M (beta-2-microglobulin)
- SRRM2 (serine/arginine repetitive matrix 2)
- FAM171B (family with sequence similarity 171 member B)
- RYBP (RING1 and YY1 binding protein)
- GPBP1 (GC-rich promoter binding protein 1)
- PHIP (PHIP subunit of CUL4-Ring ligase complex)
- HNRNPU (heterogeneous nuclear ribonucleoprotein U)
- ARRDC3 (arrestin domain containing 3)
- EXT1 (exostosin glycosyltransferase 1)
- NFAT5 (nuclear factor of activated T cells 5)
- GPCPD1 (glycerophosphocholine phosphodiesterase 1)
- RUNX1T1 (RUNX1 partner transcriptional co-repressor 1)
- ITGAV (integrin subunit alpha V)
- ARHGAP5 (Rho GTPase activating protein 5)
- ERBB4 (erb-b2 receptor tyrosine kinase 4)
- ROCK2 (Rho associated coiled-coil containing protein kinase 2)
- HIF1A (hypoxia inducible factor 1 subunit alpha)
- HNRNPC (heterogeneous nuclear ribonucleoprotein C)
- JUN (Jun proto-oncogene, AP-1 transcription factor subunit)
- RANBP2 (RAN binding protein 2)
- HNRNPA2B1 (heterogeneous nuclear ribonucleoprotein A2/B1)
- UVRAG (UV radiation resistance associated)
- IWS1 (interacts with SUPT6H, CTD assembly factor 1)
- BNC2 (basonuclin zinc finger protein 2)
- ZFP36 (ZFP36 zinc finger CCCH-type)
- TPT1 (tumor protein, translationally-controlled 1)
- NIPBL (NIPBL cohesin loading factor)
- NFKB1 (nuclear factor kappa B subunit 1)
- ROBO1 (roundabout guidance receptor 1)
- REL (REL proto-oncogene, NF-kB subunit)
- IL6ST (interleukin 6 cytokine family signal transducer)
- HMCN1 (hemicentin 1)
- PTMA (prothymosin alpha)
- MAP3K2 (mitogen-activated protein kinase kinase kinase 2)
- THOC2 (THO complex subunit 2)
- GLS2 (glutaminase 2)
- CKAP2 (cytoskeleton associated protein 2)
- RSF1 (remodeling and spacing factor 1)
- GOLGB1 (golgin B1)
- ASPM (assembly factor for spindle microtubules)
- COL1A2 (collagen type I alpha 2 chain)
- DENND4A (DENN domain containing 4A)
- FNDC3A (fibronectin type III domain containing 3A)
- TPX2 (TPX2 microtubule nucleation factor)
- RSRC2 (arginine and serine rich coiled-coil 2)
- KIF4A (kinesin family member 4A)
- TNFAIP3 (TNF alpha induced protein 3)
- SCAF11 (SR-related CTD associated factor 11)
- PHACTR4 (phosphatase and actin regulator 4)
- SYT1 (synaptotagmin 1)
- ARHGEF12 (Rho guanine nucleotide exchange factor 12)
- ATF7IP (activating transcription factor 7 interacting protein)
- HYCC2 (hyccin PI4KA lipid kinase complex subunit 2)
- NUP153 (nucleoporin 153)
- FIGN (fidgetin, microtubule severing factor)
- UBR4 (ubiquitin protein ligase E3 component n-recognin 4)
- RPL31 (ribosomal protein L31)
- SETD2 (SET domain containing 2, histone lysine methyltransferase)

Decreased expression (100):
HSPA5, PABPC1, ZNF292, THBS1, CDH6, HSP90AA1, HSPD1, GPC3, CTNNA2, HSP90AB1, ZFAND3, SLC2A3, SMYD3, KDM3A, NPAS3, BACH2, SEMA3C, ANK2, BHLHE40, MAP4, AHNAK, ZFPM2, RLF, TNRC6B, NAP1L1,
SIPA1L3, FOXP2, ACTG1, IGF1R, CAMTA1, HMGA2, URI1, SAMD4A, PDIA3, IARS1, PTK2, PGAP1, TENM3, TPM3, SPIDR, ANXA2, DCUN1D4, CTBP2, RALGAPA1, PDS5A, SLIT2, WDR43, PTGES3, CLTC, LDHA,
PRKDC, MEIS2, FLNB, BZW1, SLC5A3, HNRNPA1, RAB7A, TENM2, UBE3C, HS3ST5, AHCTF1, EEF1A1, CCN2, NR6A1, EIF4G1, ILRUN, DNAJC3, ITGB1, ANKRD11, GRB2, MRPS30, IGF2BP3, PBX3, HSP90B1, CAP1,
IPO7, VPS13B, PARD3, SRPK2, SND1, VMP1, EIF3H, KDM2A, KIAA1328, DSTN, HMGB1, CALM3, SOS1, BLTP2, SRP54, TXNRD1, SLC38A1, CDC73, ZCCHC7, RHOA, RBBP7, SET, AGTPBP1, RREB1, TFDP2
